# SA-419172

Organism: Homo sapiens
Source: Enrichr library LINCS L1000 Chem Pert Consensus Sigs
Set type: genes differentially expressed after treatment with a drug or compound
Resource: https://maayanlab.cloud/sigcom-lincs/#/Download

Up-regulated or higher (245):
ABLIM1, ACTR3, ADA, ADGRA3, AIF1, AIMP1, AKR1B1, ALDH1A1, ALDH1A2, ALG8, AP1S2, APEX1, ARAP2, ARHGDIB, ARMCX1, ASCL1, ASXL2, ATP5MC3, ATP8A1, AXL, B4GALT6, BAZ2B, BCL11B, BIRC5, BUB1,
BUB3, C1D, C1QBP, CAVIN2, CCN1, CCNA2, CCNB1, CCND2, CD1E, CD200, CD8A, CDC25B, CDC42, CDC7, CDC73, CHD1, CHEK1, CHFR, CHGB, CHORDC1, CIAPIN1, CKS2, CLEC4A, CNPY3, COG2,
COL10A1, COL4A2, COMMD8, COQ2, CORO1C, COX7A2, COX7B, CPA3, CPB1, CRH, CRK, CRYAB, CST3, CYTIP, DACH1, DCK, DDX18, DEFA6, DIXDC1, DLGAP5, DSG2, EAF2, EDNRB, EEF1E1, EMC6,
EPHB2, ESR1, EVI2A, FA2H, FANCI, FANCL, FCER1A, FGL2, FHL1, FLRT3, FOSL2, FTSJ1, FUT8, GALNT6, GBP1, GINS1, GINS2, GLIPR1, GLMN, GSPT2, GSTA4, GTF2A2, HAVCR1, HBB, HOXC6,
HSPA8, IGFBP4, IL32, IRF8, ITFG1, ITGAE, KAT6B, KAZN, KBTBD11, KCNJ15, KCNJ16, KIF11, KRT10, KRT20, LGALS2, LIPG, LMCD1, LMNB1, LPAR6, LSM5, LXN, LYZ, MACF1, MAD2L1, MAGEH1,
MAP7, MCAM, MCM6, MELK, METTL9, MKI67, MOCOS, MRPL15, MRPL23, MRPL33, MRPL57, MRPL9, MRPS28, MS4A1, MS4A6A, MSANTD2, MT1E, MTMR6, MUC2, MYL9, MZT2A, NAT1, NAT2, NDUFAB1, NDUFAF4,
NDUFB2, NEFH, NEK7, NFU1, NME4, NNMT, NNT, NPY1R, NREP, NSL1, OSBPL8, OXCT1, PAN2, PARP2, PCLAF, PCP4, PDSS1, PDZK1IP1, PFAS, PFDN1, PGAM1, PGGHG, PIN1, PLAC8, PLK1,
PLN, PNO1, POLE2, PPIF, PRDX3, PTPRM, PTS, PUDP, PVALB, PXDC1, RAB32, RAB38, RAP1GDS1, REG1B, RFC5, RGS13, RGS5, RHOB, RPH3AL, RPS27L, SACS, SAMHD1, SAMSN1, SCAF4, SEC23A,
SELL, SGK1, SHCBP1, SLC27A2, SLC3A1, SLC43A3, SNRNP25, SNRPE, SNRPG, SORD, SPINK4, SPON1, SPOP, SRC, SREK1, SRGN, SRP72, SRP9, SRSF3, ST3GAL6, STS, TAX1BP3, TBC1D4, TENM1, THUMPD2,
TIMM17A, TIMM8B, TIPIN, TMEM267, TP53, TSR1, TTK, TUBB6, TUBGCP3, TXNDC9, TYMS, UQCRFS1, URB2, VAMP8, VCAN, VRK1, YWHAE, ZBTB20, ZFPM2, ZWINT

Down-regulated or lower (244):
A2M, ABCA5, ACSL1, ACSL3, ACSS3, ACTA2, ACTG2, ADGRG2, AKR1C2, ALB, ALDH1A3, AMPD3, ANKRD11, ANXA11, APOB, APOC2, APOD, AQP9, ARL8B, ATP6V1C1, B4GALT5, BCL3, BHLHE41, BPI, BRD4,
BSG, C1R, C1S, C3, CAV1, CAV2, CCL20, CDH1, CEACAM1, CEACAM7, CES1, CFB, CFD, CFH, CHAC1, CHCHD7, CHI3L1, CHN1, CHPT1, CHRM3, CKAP4, CLDN10, COBL, COL15A1, COL1A2,
COL9A2, CP, CPM, CRISP3, CRYBG1, CSNK2A2, CSRP2, CTSA, CTSK, CTSV, CYP1B1, DDIT3, DDIT4, DDR2, DDX3Y, DEPP1, DGKZ, DHRS3, DIO2, DPYD, DRC9, DSP, EIF2AK1, EIF3H, ELF5,
EMC2, EPHX1, FAM117A, FGFR3, FGG, FGR, FNDC3B, FOXG1, FTH1, FXR1, G6PD, GABARAPL1, GABRP, GC, GLUL, GPC3, GPM6A, GPNMB, GRB7, GRN, HDAC1, HECA, HLA-DQA1, HMOX1, HP,
ICAM1, IDH1, IER5, IFRD1, IGF2BP3, IGFBP5, IGFBP6, IL17RB, IL1R1, IMPDH2, INHBE, IPO13, IRF1, IRS1, ITIH2, JUNB, KANK2, KCNJ2, KCNN4, KDM5D, KIFAP3, KIT, KLF5, KLHL24, KRT14,
KRT17, KRT23, LAMA2, LMO4, LRIG1, LRRFIP1, LTF, LYPD1, MAOB, MAP1LC3B, MARK4, MAST3, MCCC1, MECOM, MET, MGLL, MKRN1, MLF1, MOXD1, MUC16, MUC5B, MYBPC1, MYH11, NBPF10, NCALD,
NPIPA1, NR2F1, NRN1, NT5E, NUPR1, NXF1, ORM1, OSMR, PAMR1, PAPSS1, PCDH17, PCDH9, PCK1, PCOLCE2, PCSK5, PDGFRA, PDZD2, PEG10, PERP, PIPOX, PIR, PITX1, PLBD1, PLPP2, PLPP3,
PLXND1, POPDC3, PPL, PRDX1, PRKAR2B, PRKCSH, PTN, PTX3, RAB40B, RBPJ, RIPK2, RNF24, ROBO1, RPS4Y1, RPS6KA2, S100P, SAT1, SCD, SCPEP1, SEMA3A, SEMA3C, SEPHS2, SERINC5, SERPINA3, SERPINA5,
SERPINE2, SERPINF1, SERPINI1, SGCE, SLC2A3, SLC75A1, SLPI, SMARCA1, SOBP, SOD2, SOX10, SPINK1, SQSTM1, ST3GAL1, STC2, STOM, STX1A, SYBU, SYNM, TAPBP, TECR, TENT5A, TF, TFRC, TKT,
TMBIM6, TNFRSF1A, TPST1, TRPS1, TSPAN6, TUBB2B, TWIST1, UGDH, VSIG4, WFDC2, WIF1, WLS, WNT5A, WWTR1, YBX3, ZBTB16, ZFP36, ZIC1, ZNF395
